Organism: Homo sapiens
Source: Harmonizome dataset Tahoe Therapeutics Tahoe 100M Perturbation Atlas
Set type: drug perturbation
Association: gene-drug perturbation associations by differential expression of gene following drug perturbation
Measurement: gene expression by RNA-seq

Increased expression (100):
CD109 VIM NAMPT IGFBP3 HSP90AB1 ERO1A P4HA1 SFTPA2 ESYT2 ENO1 GAPDH UBR5 CENPF PDIA4 CTNNA1 PLA2G4A ASPH TOP2A EGLN1 PDIA3 BHLHE40 AHNAK LEF1 PABPC1 YWHAZ
AKAP12 KTN1 ATP1A4 PHF21A PPFIBP1 APLP2 HSP90B1 NPM1 PLOD2 CDC73 RTN4 EPS8 ZNF292 NAV2 PNPLA8 RYBP NEDD4L GBE1 COG5 STAT3 COPA LOC112694756 PITPNC1 ARRDC3 NT5C3A
LGALS3 HELZ HILPDA TAC4 MKLN1 LDHA XPO1 TAGLN2 PTGS2 KLF10 UBE2H PJA2 MTPN RHOBTB3 TMEM178B MRTFA KDM2A EMP1 SRPK2 SLC2A3 ANXA5 JMJD1C MEF2A CHSY1 AFDN
VMP1 PRKAR1A BIRC6 ABL2 RAB6A NUP58 RHEB RNF19A MKRN1 B2M CPEB4 ARPC2 TXNIP LOC102724023 USP37 LRRC58 SCARB2 APP LAMP2 VCL PRKRIP1 IL6ST UHMK1 CAPZA2 MARK3

Decreased expression (100):
- VGF (VGF nerve growth factor inducible)
- IMMP2L (inner mitochondrial membrane peptidase subunit 2)
- MAGI2 (membrane associated guanylate kinase, WW and PDZ domain containing 2)
- MACROD2 (mono-ADP ribosylhydrolase 2)
- HSPA5 (heat shock protein family A (Hsp70) member 5)
- MAML3 (mastermind like transcriptional coactivator 3)
- HMCN1 (hemicentin 1)
- IGFBP5 (insulin like growth factor binding protein 5)
- RBMS3 (RNA binding motif single stranded interacting protein 3)
- GPC6 (glypican 6)
- NPAS2 (neuronal PAS domain protein 2)
- SNTB1 (syntrophin beta 1)
- COL19A1 (collagen type XIX alpha 1 chain)
- NLGN1 (neuroligin 1)
- CDK14 (cyclin dependent kinase 14)
- MMP16 (matrix metallopeptidase 16)
- FBXL7 (F-box and leucine rich repeat protein 7)
- EGR1 (early growth response 1)
- SCD (stearoyl-CoA desaturase)
- HIVEP3 (HIVEP zinc finger 3)
- HLA-B (major histocompatibility complex, class I, B)
- PTCHD4 (patched domain containing 4)
- MDGA2 (MAM domain containing glycosylphosphatidylinositol anchor 2)
- SCFD2 (sec1 family domain containing 2)
- LINGO2 (leucine rich repeat and Ig domain containing 2)
- FMN1 (formin 1)
- FRMD4A (FERM domain containing 4A)
- PLCB1 (phospholipase C beta 1)
- RPL37A (ribosomal protein L37a)
- TPT1 (tumor protein, translationally-controlled 1)
- NAV3 (neuron navigator 3)
- LSAMP (limbic system associated membrane protein)
- PTPRD (protein tyrosine phosphatase receptor type D)
- EHBP1 (EH domain binding protein 1)
- NEGR1 (neuronal growth regulator 1)
- TNFRSF19 (TNF receptor superfamily member 19)
- MT2A (metallothionein 2A)
- SOX5 (SRY-box transcription factor 5)
- WSB1 (WD repeat and SOCS box containing 1)
- HMGA2 (high mobility group AT-hook 2)
- KIRREL1 (kirre like nephrin family adhesion molecule 1)
- FHIT (fragile histidine triad diadenosine triphosphatase)
- JAZF1 (JAZF zinc finger 1)
- LRMDA (leucine rich melanocyte differentiation associated)
- LRAT (lecithin retinol acyltransferase)
- SEMA3A (semaphorin 3A)
- KCNQ5 (potassium voltage-gated channel subfamily Q member 5)
- ADAM19 (ADAM metallopeptidase domain 19)
- TNNC1 (troponin C1, slow skeletal and cardiac type)
- RPS12 (ribosomal protein S12)
- TBC1D22A (TBC1 domain family member 22A)
- MMP14 (matrix metallopeptidase 14)
- PKM (pyruvate kinase M1/2)
- HNRNPH1 (heterogeneous nuclear ribonucleoprotein H1)
- TMSB10 (thymosin beta 10)
- CHD6 (chromodomain helicase DNA binding protein 6)
- RPL35A (ribosomal protein L35a)
- GSN (gelsolin)
- AEBP2 (AE binding protein 2)
- CPED1 (cadherin like and PC-esterase domain containing 1)
- EBF1 (EBF transcription factor 1)
- CUX1 (cut like homeobox 1)
- TM4SF1 (transmembrane 4 L six family member 1)
- ARNT2 (aryl hydrocarbon receptor nuclear translocator 2)
- ZSWIM5 (zinc finger SWIM-type containing 5)
- ANK3 (ankyrin 3)
- AP3B1 (adaptor related protein complex 3 subunit beta 1)
- RPS8 (ribosomal protein S8)
- NDRG1 (N-myc downstream regulated 1)
- PPFIA4 (PPFI scaffold protein A4)
- DYNC1H1 (dynein cytoplasmic 1 heavy chain 1)
- EGLN3 (egl-9 family hypoxia inducible factor 3)
- PLOD1 (procollagen-lysine,2-oxoglutarate 5-dioxygenase 1)
- GHR (growth hormone receptor)
- EXOC4 (exocyst complex component 4)
- FN1 (fibronectin 1)
- PDE4B (phosphodiesterase 4B)
- PTK2 (protein tyrosine kinase 2)
- RASA3 (RAS p21 protein activator 3)
- TMTC2 (transmembrane O-mannosyltransferase targeting cadherins 2)
- ZBTB20 (zinc finger and BTB domain containing 20)
- DDX17 (DEAD-box helicase 17)
- CHST11 (carbohydrate sulfotransferase 11)
- RPS29 (ribosomal protein S29)
- COL4A5 (collagen type IV alpha 5 chain)
- ST6GALNAC3 (ST6 N-acetylgalactosaminide alpha-2,6-sialyltransferase 3)
- FLNA (filamin A)
- DCBLD2 (discoidin, CUB and LCCL domain containing 2)
- CFAP20DC (CFAP20 domain containing)
- PDE10A (phosphodiesterase 10A)
- AGMO (alkylglycerol monooxygenase)
- MICAL3 (microtubule associated monooxygenase, calponin and LIM domain containing 3)
- COL8A1 (collagen type VIII alpha 1 chain)
- IGF1R (insulin like growth factor 1 receptor)
- SEM1 (SEM1 26S proteasome subunit)
- SPARC (secreted protein acidic and cysteine rich)
- RPS3 (ribosomal protein S3)
- SERPINE2 (serpin family E member 2)
- HIPK2 (homeodomain interacting protein kinase 2)
- COL13A1 (collagen type XIII alpha 1 chain)

Gene list: MK-8353_C32
MK-8353 perturbation in C32 cell line (Tahoe Therapeutics)
